Organism: Homo sapiens
Source: CM4AI KOLF21J CRISPRi Gene Perturbation Atlas, Harmonizome

Up-regulated genes (276):
ABCC3, ABCD2, ACKR3, ACMSD, ACTL8, ADAD2, ADAM29, ADGRF3, ADSL, AGBL1, AGBL4, AGT, AKR1B15, ALDH8A1, ALG14, AMPD1, AMY1C, ANO3, AP5S1, APAF1, APBB1IP, APOBEC2, APOLD1, ARC, ASIC4,
ATF7, ATG4A, ATP13A5, ATXN7L2, AXDND1, BCHE, BEND5, BET1L, BNIPL, BOLA2, BTG3, BTK, BUD31, C11orf42, C19orf12, C1QTNF1, C3orf22, C3orf38, C4BPA, C5orf46, C9orf152, CACNG2, CARD9, CATSPERT, CCDC158,
CCDC74B, CCDC9B, CCL22, CD164L2, CD1C, CD48, CD6, CEND1, CEP19, CGA, CHRDL2, CHRNB2, CHRND, CIMIP5, CLCA1, CLCNKB, CLRN2, CNFN, CNGB3, CNKSR1, CNTN5, CNTNAP4, COLEC10, COX4I1, COX6A2,
CPHXL, CRHR1, CSF2RA, CSPP1, CTAGE15, CXCR4, CYP3A43, DDX60L, DEFB131B, DIXDC1, DNAH10, DNAJC22, DPPA3, DRC5, DRICH1, DUSP28, E2F3, EN1, ENO1, EPPIN, ERFL, ETV2, EVI2A, EXOC3L1, EZHIP,
F2RL2, FAM161B, FARSA, FGF9, FGR, FLNB, FOXN2, GAB3, GATA4, GC, GGTA1, GJA4, GOLGA6L10, GPR20, GTPBP4, GUCY1A1, HHLA2, HNF1B, HTR1B, ICAM2, ICAM5, IGFL3, IL17B, IL9R, IMPG2,
INCA1, INHBC, IQCJ, ITGA10, ITGB2, ITM2C, IVD, KCNH7, KCTD16, KLK15, KRT81, LBX2, LCNL1, LDHAL6B, LEF1, LGALS2, LGALS9, LHFPL5, LRRC72, MAGEC3, MAGIX, MAN2B2, MAT2A, MCCD1, MED20,
METRN, MGME1, MISP3, MMP21, MOBP, MORN5, MOSPD1, MPLKIP, MPP4, MST1R, MSX2, MTA3, MUC20, MUC5B, MUSTN1, MYADML2, MYH2, MYH7B, NAP1L2, NDP, NF2, NIT2, NMUR2, NTF4, NUTM2D,
OR11A1, OR13A1, OR2A5, OR4D1, OR52N2, OR5V1, OR9H1, OTOA, OXA1L, PARL, PASD1, PCDH12, PCDHA5, PCDHB10, PCDHB13, PCDHB6, PDE6C, PGA5, PHYHIPL, PIP4K2B, PLA2G4E, PLGLB1, PLN, PNOC, PPARGC1A,
PRG3, PRRT1B, PRSS21, PTGFR, PTPRC, PVALEF, PYDC1, RAB2A, RARRES1, RFPL2, RIMBP3C, RNF113B, ROS1, RPA2, RPL26L1, RXYLT1, S100A14, SCN3A, SCNN1D, SELL, SEZ6L, SFTPB, SFXN3, SH2D6, SHCBP1L,
SHOX, SIGLEC1, SLC26A2, SLC44A5, SLC49A3, SMIM12, SMIM41, SMYD1, SPAAR, SPECC1, SPG21, SPINT4, STRADA, SULT2A1, SUV39H2, TAS2R19, TBX20, TIGIT, TLR1, TLR8, TMA7B, TMEM132C, TMEM151A, TMEM215, TMEM236,
TMEM52B, TMSB15A, TNFSF10, TRAF5, TRIM28, TRPM2, TRPM6, TSGA10IP, TSHR, TXLNB, VAV1, VAX2, VCX3A, VHL, VWA3A, WNT4, WNT7A, XK, XKR3, XKR9, YAE1, ZAP70, ZCRB1, ZDHHC16, ZNF554,
ZPBP

Silenced gene: ZNF703
